NR2F2 knockdown 96h MCF7
Homo sapiens, Enrichr library L1000 Kinase and GPCR Perturbations

Set type: genes differentially expressed after knockdown, knockout, mutation or overexpression of the named gene
Resource: https://clue.io/

Up-regulated or higher (300):
MAPRE3, RNF208, PYHIN1, SNX6, PRRG3, ZNF460, SUPT7L, TBC1D22A, CDK16, CATSPERZ, ZNF695, FBXW10B, NRDE2, PPP2R3A, RALYL, ADPRH, ASCL3, RNF216, NBR2, HCG4B, HHLA1, APOOL, ANKRD7, DRD5, ARPIN,
AAK1, CASR, TBC1D8, NF2, NXPH4, CFAP46, HECTD3, RPL3, PLEK, PRKCE, B4GALT1, CD180, TAAR5, KPNA6, IFT54, USP27X, CRYGA, CDH7, PHKG2, USP2, H3C12, TNP2, CYP2U1, OR7E156P, NSD1,
RBMXL2, HTR1D, ZNF324, BAZ2A, GNG13, ZHX3, GNRHR, GCM1, DOCK5, EEA1, KCNA1, LOC100507284, PSORS1C1, PDHA2, DIAPH2-AS1, MTM1, ADCY9, DCTN1, OCRL, CYP19A1, DKFZP434C153, HIF1AN, OXCT2, RBMS3, CNNM1,
AGFG2, P2RX7, KCNJ3, DDO, ADAM30, SUGP1, OSGIN2, KIR3DX1, COX5B, TLL2, DNM2, SCN2B, CACNA1C, KDM4A, BTRC, HNRNPL, TP53AIP1, MYO9A, SLC7A4, CDKL2, ATXN8OS, TNFSF9, KLHL18, SBNO1, ZKSCAN8,
TRPV5, KLHL11, SSUH2, TRIM15, LOC100505870, GPR3, WIPF2, GDF9, ADCYAP1R1, PLEKHA6, PRR14L, TSBP1, GCKR, LOC100129648, CHD2, ASH1L, GABRQ, LRRC75B, ACTN3, SCN9A, GK2, CCDC30, LOC92249, PRM1, SOCS7,
CCDC87, ZNF780B, TSSK2, PFKFB4, DGCR5, EDA, CEP104, KDM4D, CLBA1, PRKN, COL14A1, GFRA2, FAM76A, DDX4, IL25, PDPK1, TULP2, SHCBP1L, CCDC7, PRMT2IP, KIF25-AS1, ACTG1, MIA2, NPY6RP, GAB1,
CERNA1, ZNF221, SLC4A10, ARHGEF38, LLPH, OR10H2, APOL5, TRPM1, FAM90A1, KIF17, ELL, GRIK3, ZSCAN32, MARK2, JHY, PTPRJ, RCVRN, ATXN3L, MC2R, TCP11, SLC38A7, TTC21B, DHDDS, BEST1, POU3F3,
FN3K, HPSE2, DISC1, UNC5C, SLC30A4, SLC25A31, PRSS50, STK17B, NYX, TRMT44, SLC35F6, POU6F2, DRC11, HLA-DRB4, REN, KNL1, ARK2N, VDAC1, LPCAT3, GPR75, SPTLC3, INO80D, CCL23, MEF2D, ZNF701,
HNF1B, SLC67A1-AS, SMCP, SLC66A3, AP4E1, OR2F2, FLJ13224, LDAF1, PLEKHM1, DNAJC16, USP29, VRK3, KCNB2, FOXD3, FOXD2, NEURL1, GPR135, DKKL1, LINC01587, RPS6KA6, UBQLN3, PRX, AFTPH, EPB41L5, ATP6V1D,
BZW2, MTMR7, GABRG3, PPARD, NEK1, CHRND, CPT1A, CLN8, CYLC2, SLC12A3, DUSP9, LUZP4, CACFD1, HCN4, LINC01963, ALOX15, VIPAS39, SRPK2, KISS1, CTAGE11P, ARSB, ACSBG2, CLCN4, ABHD8, TSPY1,
FNDC8, LDHAL6B, PHF7, ATF7, ALLC, BMP10, STRN, PPEF2, OR1G1, NFIC, IMPG1, KCNK13, CHRNB4, ASIC3, PER2, KLC2, OR2H1, INSL6, ABCB9, CASP10, ACR, RAB11FIP5, FNDC11, MMP15, NPY4R,
RAVER2, SLC25A4, SP4, OR2S2, RBM26, AGTR2, FCGR1A, LATS1, HS3ST3B1, ULK4, RAB3A, GPR39, LGALS13, AFF2, TRPC2, VPS53, SCAND2P, PAX8, HERC3, LOC283683, GFRA4, NAA40, LDAH, SH3PXD2A, SCN10A

Down-regulated or lower (300):
MAK, PCDHGC3, TNFSF14, PLAA, TLL1, MTMR10, CRYBA4, LCAT, RAB40AL, RINT1, OSGEPL1, IFNA5, MERTK, LOC257152, HAUS6, RHBDF2, CSTF1, ERP44, SLC11A1, RASSF8, TRAV8-3, OR5I1, SLIT1, FBXO22, PRIM2,
ZAP70, AQP7, BLZF1, EIF3F, MYC, POU6F1, NGB, MSH2, DNAAF5, MON1B, GPLD1, RFX3, AOC2, EFCAB6, JRK, ZFP37, FAM110D, OR3A2, CABP5, NUS1P3, PATZ1, NCR1, RPL10A, KCNK7, ZNF696,
HNRNPD, SEMA6B, AOC4P, NCBP1, ZIC4, WDHD1, RIF1, THAP11, TRD, SYCE1L, ADH5, NSUN7, CS, PDE6H, SAP30BP, GP5, IL5RA, MTNAP1, ADAMTS8, NRIP1, YIPF4, OR7C2, LOC100508797, NHLH1, LOC729164,
CBLL1, BTD, ETV3, HMGB1, KCNH1, DSCC1, SMC4, GRAP2, LOC400084, RPL28, OR7E24, SSBP1, SLC8A1, WNT8B, RPS3A, PCDHA2, NRL, SLCO5A1, TIMELESS, PCDHB1, IL9R, WDR4, EIF2D, NUDT7, PNLIP,
SLC9A5, NUP88, BMP8A, KIR2DS3, GPR45, PLA2G12A, NUP160, MASP1, BOK, MIS12, E2F2, ZNF16, GNGT1, LOC145678, DOHH, ATXN3, CROCCP3, IFNA2, NKX6-1, GJA9, PROSER1, ASMT, MKRN3, GLMN, SCIN,
ASIC1, GPR50, CACNA1I, POLH, COLEC10, TNK2, TAS2R9, MT4, RPS6, CACTIN, OR2B6, DMC1, CLPS, DCLK2, CCR4, LRAT, LTBP4, SOX14, KIAA1661, CDY1, ELP6, ELP1, ADAM20, JAK3, OCLM,
TPT1P8, NPPA, OR1F1, NUP54, ZFP64, FASLG, RFC1, HNRNPA2B1, RNASEH2B, DCAF13, EMSY, ANKRD36BP2, GTPBP4, KIF24, LSM5, MRPS16, CFAP410, NHERF2, NTN3, DNAJC9, CASP8AP2, IER3, RPL29, DTX3, SLC22A7,
SEC22A, RPL13, ZNF197, ZCCHC4, KLHL1, RPL35A, SPDEF, FRMD8, NPAP1, MLL4, OR10H1, FBXO21, RAD54B, SEC24D, IHH, GNAT1, ATP5MC2, ID2B, MPPED1, MTMR8, YME1L1, SLC35B1, F2RL3, RIPPLY3, TTLL5,
KRT83, USP49, MEPE, PCDHGA3, ODAD2, DDX23, CAAP1, RBMX, GOLGA6A, ATAT1, INTS14, IFNA4, ATP6V0A2, SUPT20H, SMIM2, GAS8-AS1, PAPOLA, ZNF484, SMC2, LOC100287483, RIC3, RPL11, HOXB8, PPIF, IFNA6,
NEK3, ASIC2, IL18RAP, RTEL1, POT1, ZBP1, IFNA7, L3MBTL1, GALR1, IQCH, MKRN7P, EEF1AKMT2, LY6G6E, EPHA1, HPS6, NEU2, BRF1, PDC, ABCD4, ACKR2, SNX29P2, CD8B, RGS6, NUP205, TCF3,
ROBO3, HMG20B, AFG2B, USH2A, DUSP12, AKIRIN2-AS1, BYSL, ZNF362, HLCS, LINC00588, ZNF219, IFNA10, EXOSC8, GART, SERP1, MSH3, COA1, IL5, HNRNPA1, PPFIA3, DAB1, RCE1, RPL24, BPESC1, PLCH1,
LRRC14, LRRC41, NHLRC2, F11, UTP25, USP22, PMCH, COL5A3, DIO3, DDX50, ADGRV1, TBX6, CHRNB3, EEF1B2, GP6, FAM66D, KIF11, FOXP3, CCDC9, S100A5, DYM, GGTLC2, ZKSCAN3, KANK3, GTPBP1
